Organism: Homo sapiens
Source: Enrichr library LINCS L1000 Chem Pert Consensus Sigs
Set type: genes differentially expressed after treatment with a drug or compound
Resource: https://maayanlab.cloud/sigcom-lincs/#/Download

Up-regulated or higher (249):
SERPINB2, TRIM13, SCD5, TUBA1A, IPO13, PGAM1, PLBD1, IFI27, TANK, HLA-DQA1, MAP4K4, FABP5, EFEMP1, CXCL5, SLIT3, GPM6B, SELENBP1, GPR88, CTSV, SLC14A1, SIX2, COX7A1, CES1, IVL, NVL,
PTGIS, FOXA2, DSP, GAS1, C3, CNN1, STK26, SF3A2, WFDC2, COG4, LIN28A, SOX17, CCNB1IP1, CAPN6, LTF, TJP2, FEZ1, GNA13, IQGAP1, COL4A6, AKR1B10, TAC1, DLX5, RAB17, NOTCH3,
NMB, CALD1, UBE2E3, SPART, HOMER2, CA12, PLCXD1, RARRES2, ADD3, EXOSC4, GABRP, TP53, ANPEP, PRKCQ, CCNG1, RNF167, PSRC1, RRP12, MN1, CLEC11A, CCN5, DPYSL2, CDT1, CGA, EYA2,
CHP1, AAMDC, S100A4, VWF, VTCN1, TCTN2, SALL1, PTGER4, PPIF, SCGB2A1, SCUBE2, EGR1, TFDP1, DMD, ADAM28, PRAME, SCGB1D2, CXCL3, MEIS2, ZNF232, PLPP3, ITPR1, SHISAL1, LSM5, B4GALT1,
ADH1C, PSCA, CAV1, FZD5, DKK4, PYCARD, HTRA1, NOSIP, CD3D, HSPG2, PGAP2, ITM2C, ADAMTS1, ENPP2, CSNK2A2, RASGRP1, MAOB, ARMCX2, PLCE1, RUFY1, DTX4, STXBP6, LANCL1, FKBP10, EHF,
SSBP2, GPX2, PLPP2, CKB, FZD1, GATA6, PMEL, DPF2, ENAH, GSTP1, SRC, KIF5C, CLU, DDIT3, SERPINB1, TINAGL1, ADGRL2, AKR1B1, KCTD12, BST2, KCNE4, CSRP2, ZFHX3, NDRG2, CA2,
PENK, IDE, NANOG, ADRA2A, TBCA, COL14A1, HERPUD1, DACT1, MSX1, CYBA, VEGFC, ADM, ELAC2, PIGR, PBX1, AHCYL1, PDLIM1, DIPK1A, HEY1, WASF3, PHKA1, PCSK2, PKIG, BEX1, KRT23,
SERPINE2, SLC5A6, GREM2, FKBP1B, EREG, GPR37, BHLHE41, FOS, VLDLR, PPP1R3C, CRLF1, TMT1A, PPM1H, EPHX1, MFAP4, RIPK2, DCLK1, SMAGP, TES, HAT1, UCK2, CSTA, TP53I3, IFT122, FTH1,
THAP11, ABHD4, CRIP1, IDO1, RBPMS, B4GALT4, APOA2, ZNF528, CDK2AP2, ELF5, HEY2, KRT8, TMPRSS3, FGF7, ARHGAP17, GAB2, EIF5A, RCAN2, ID4, EMX2, KIT, ZNF395, SLC16A1, FST, PGC,
EVL, HOXA5, HAS2, ASRGL1, ARHGAP44, HEBP1, DIAPH2, GJA1, COL4A5, DAD1, MYB, PADI2, DHRS2, PRSS21, NQO1, UVRAG, PUF60, AHCY, CXCL2, MYRF, LIG1, PAK1, EGR3, TUSC3

Down-regulated or lower (249):
FCGR3B, MYBPC1, ZDHHC17, SLC26A2, CTSA, ALDH1A3, ZNF331, MSR1, NMU, IGFBP4, ST3GAL5, AQP3, ID1, MRPS16, CCR1, AOX1, GALNT3, CSGALNACT1, ALDOB, NELFCD, GFPT1, PDLIM3, TYROBP, ACSL1, LEPROT,
PIM1, ADGRG1, C1QTNF3, ST3GAL6, ELP1, SCAND1, NTRK2, TNFAIP1, PDLIM5, STK32B, TMEM158, PFKFB3, SFRP1, MGP, TMEM14A, KCNJ16, CASP10, SESN1, FXYD6, SGK1, MAGEA6, MAP3K5, TCIM, ENTPD4, CEACAM5,
ERG, GRHPR, C1QB, ITPR3, IFNGR1, HOXC10, CNR1, APBA2, RABAC1, CXCL13, LAPTM5, APOD, POSTN, BGN, CALB1, LY96, LAMA3, NCOA3, LMO3, MGLL, NOX4, MICU2, PLPPR1, AIF1, SNX7,
DAB2, RIN2, TGFBI, SLC2A5, NEU1, RAI14, CACNA1D, CUX1, RXRA, RAB2A, MB, PRKAR2B, GSTT2, LYVE1, NPL, BIRC2, RAPGEF2, LOX, VNN1, NPEPL1, NCK2, COPS7A, CDC25B, TFEC, PRKX,
EPB41L3, PCLO, CTSS, STK10, KDM5A, VSIG4, TFAP2C, PAPSS2, IRF8, DSC3, PLA2G2A, CD46, DUSP5, LIMCH1, PDZK1IP1, DNAJC12, PPP2R3C, LAMP3, PPP1R13B, OLFM1, CHMP5, CD163, ID2, ATP6V0E1, OXTR,
CXCR4, CHGB, RFTN1, SDC2, SPRED2, ZNF217, HOXC6, RRAGD, AZGP1, MRPS10, HPRT1, PHYH, C1S, TBC1D4, TNFSF10, ATP8A1, HSPA1A, ZBTB20, CCN2, EXT1, UAP1, NR4A2, RNASE2, HLF, TAPBP,
REG1B, OAT, DUSP1, CD55, MS4A4A, ZMYM2, PTCH1, HBB, PCGF2, TDO2, MERTK, STK38, PLXDC1, PRPF4, DST, PTPRE, AREG, CEP135, ALOX5AP, RHOBTB3, SIGLEC1, REXO2, CD300A, TM4SF1, GGH,
TRIM14, C1QA, TMEM176B, TCFL5, S100A2, BUD23, IKBKE, ARID4B, CADPS2, CDH3, EPHB2, GLS, PHLDA1, FABP4, CREB3L2, SLC7A7, CD14, RUFY2, ETNK2, AMPH, NR2F1, PCNA, RNF6, EFNA1, TCF4,
NUP85, ADGRF5, MTUS1, TNS3, SCNN1A, NPY, DAXX, MAGEA3, NINJ1, CLIC5, ZBTB35, CD48, VPS37B, JADE2, FBXO7, IL13RA2, STUB1, C1R, VSNL1, PCSK1, GIMAP4, PELI1, RBBP8, CLCN3, KRAS,
TCTA, MMP7, TBC1D9, STAB1, INAVA, SPON2, GABARAPL1, CTSB, PCK1, ITGA3, UCP2, JPT1, GUSB, PTPRO, RARRES1, F3, FCER1G, ALDH1A2, PON3, CRISP3, SCN3A, SIK1, WT1, ITGA6

Gene list: Traxoprodil
